WDR26
Homo sapiens, CM4AI KOLF21J CRISPRi Gene Perturbation Atlas, Harmonizome

Up-regulated genes (293):
ABCB11, ABHD1, ACOXL, ADGRG1, AIFM3, AKAP11, AKR1D1, ALLC, ALOXE3, AMN, ANKRD50, ANKRD53, APBB1IP, APOL4, AQP3, ARGFX, ARK2N, ARMH2, ARMH3, ARNT, ASCL2, ASIC4, ATP6V1G2, B3GALT2, BAZ1A,
BCAT2, BHLHA15, BMX, BRDT, BSDC1, BZW1, C10orf67, C17orf107, C1orf87, C1QL2, C8orf89, CACNG1, CALR, CAPZA2, CASP10, CBARP, CBX2, CCR9, CD9, CD93, CDCP2, CDH3, CDIPT, CHL1, CHMP4B,
CHRDL2, CHRND, CIITA, CLDN18, CLDN9, CLEC14A, CLIC5, CLIP4, CLK1, CNR1, CNR2, CNTNAP3C, CORO6, COX7A2L, CRADD, CSF3R, CSPG5, CYP26C1, CYP3A4, DCAF4L1, DDX47, DDX53, DIO2, DLL4, DMBX1,
DNAH8, DPEP3, DPH2, DRC7, DSPP, DYNC1I1, EDDM3A, ELFN2, ENPP2, ENTPD3, FAM153A, FAM194C, FGF23, FGFBP1, FKBP6, FLACC1, FNDC7, FOXN3, FPR2, FUT5, FXYD6, GABBR2, GATAD2B, GCM2, GDPD3,
GFRA1, GJB1, GLYATL1B, GNB5, GNG4, GNLY, GNPDA2, GOLGA6L7, GOLGA8N, GPAT3, GPBAR1, GPR155, GPR34, GPRC5A, GRAP, GSTT2B, GUCY2F, H3C13, H3C14, H3C4, HAUS8, HEPACAM, HEPN1, HMGCL, HTRA4,
ICAM2, IGSF22, IL23R, ILDR2, INPP4A, INSYN1, IRAK1, IRF4, ITGAL, ITIH2, IZUMO4, KCNJ4, KIF4B, KIFC2, KLHL10, KLHL33, KLHL42, KLRG2, KRT15, KYNU, LAIR1, LDHAL6A, LHX5, LOC124904942, LRRC61,
LY6G6D, MAGEB3, MAGED4, MAGIX, MID1, MLANA, MPPED1, MRAS, MRPL44, MSS51, MST1R, MYF6, MYH13, MYLK3, NAPSA, NBPF19, NET1, NETO2, NEU1, NF1, NHLH1, NIPAL4, NLRP3, NME8, NOX3,
NPIPA7, NPIPB5, NPTX1, NR1H4, NR5A1, NSMF, NTRK2, NUTM2E, NUTM2G, NWD2, OLAH, OLIG1, OR3A3, OR6A2, OR6B1, PALMD, PATE2, PCDH20, PCDHB10, PCDHGA1, PDYN, PEAK1, PGA5, PHF24, PIWIL4,
PLA1A, PLCXD3, PLG, PLSCR2, PNMT, POU2AF3, PPP1R14C, PRKAA2, PRR29, PRR4, PRSS56, PSG3, PSMF1, PTGS1, PTH2, PUDP, PVALEF, RAD51AP2, RANBP3L, RDH16, REPS2, RFX6, RLIM, RSPH4A, SCGN,
SDR9C7, SELE, SERTAD4, SGMS1, SHOX2, SIGLECL1, SLC10A6, SLC26A4, SLC2A2, SLC46A2, SLC6A8, SLITRK1, SMAP1, SMIM5, SNAPC3, SOX4, SPATA22, SPEF1, SPOCK2, SPTY2D1, SSH2, SSX2IP, ST3GAL2, ST6GALNAC2, SVOP,
TAL2, TAOK3, TCEA3, TCF7L1, TGM2, THG1L, TMC2, TMEM100, TMEM178B, TMEM275, TMEM51, TMLHE, TMPRSS15, TNNI1, TRIM15, TRIM21, TRIM69, TRPM8, TSLP, TSPAN19, TYRO3, UBN1, UBR5, UCP1, UCP3,
UFL1, UNC93A, VSTM2A, VTCN1, WARS1, WASHC1, WNK4, WNT7B, XKR6, ZC3H12D, ZC3HAV1L, ZMYND15, ZNF222, ZNF488, ZNF532, ZNF624, ZNF660, ZNF831
